Gene set: LJP008 MCF7 24H-CGP-60474-0.37
Species: Homo sapiens
Database: Enrichr library LINCS L1000 Chem Pert
Set type: genes differentially expressed after treatment with a drug or compound
Resource: https://clue.io/

Up-regulated or higher (91):
- ENO1 (enolase 1)
- DDX3Y (DEAD-box helicase 3 Y-linked)
- ABHD17A (abhydrolase domain containing 17A, depalmitoylase)
- ADD3 (adducin 3)
- SLC1A1 (solute carrier family 1 member 1)
- TSPAN4 (tetraspanin 4)
- ASAH1 (N-acylsphingosine amidohydrolase 1)
- RHOV (ras homolog family member V)
- IFITM1 (interferon induced transmembrane protein 1)
- SH3YL1 (SH3 and SYLF domain containing 1)
- ANK3 (ankyrin 3)
- SLC4A4 (solute carrier family 4 member 4)
- PDIA5 (protein disulfide isomerase family A member 5)
- FOXF1 (forkhead box F1)
- NRGN (neurogranin)
- EIF1AY (eukaryotic translation initiation factor 1A Y-linked)
- EPCAM (epithelial cell adhesion molecule)
- ALDH5A1 (aldehyde dehydrogenase 5 family member A1)
- CADM1 (cell adhesion molecule 1)
- REG1A (regenerating family member 1 alpha)
- DPYSL3 (dihydropyrimidinase like 3)
- PLEC (plectin)
- FST (follistatin)
- ANOS1 (anosmin 1)
- IFITM2 (interferon induced transmembrane protein 2)
- GPM6A (glycoprotein M6A)
- ASPN (asporin)
- AGT (angiotensinogen)
- EMP1 (epithelial membrane protein 1)
- RABGAP1L (RAB GTPase activating protein 1 like)
- NTS (neurotensin)
- ECM1 (extracellular matrix protein 1)
- FOLH1 (folate hydrolase 1)
- BSG (basigin (Ok blood group))
- ADK (adenosine kinase)
- TCIM (transcriptional and immune response regulator)
- CDC42 (cell division cycle 42)
- GALNT12 (polypeptide N-acetylgalactosaminyltransferase 12)
- ME1 (malic enzyme 1)
- IFIT1 (interferon induced protein with tetratricopeptide repeats 1)
- KLF9 (KLF transcription factor 9)
- STC1 (stanniocalcin 1)
- RAMP1 (receptor activity modifying protein 1)
- TGFB1 (transforming growth factor beta 1)
- ADAMTS1 (ADAM metallopeptidase with thrombospondin type 1 motif 1)
- MT1G (metallothionein 1G)
- SORD (sorbitol dehydrogenase)
- KIAA0485
- PSPH (phosphoserine phosphatase)
- PFKM (phosphofructokinase, muscle)
- PSAT1 (phosphoserine aminotransferase 1)
- ACTR2 (actin related protein 2)
- FOLR1 (folate receptor alpha)
- COL5A2 (collagen type V alpha 2 chain)
- KDM5D (lysine demethylase 5D)
- TRIM36 (tripartite motif containing 36)
- GSTM3 (glutathione S-transferase mu 3)
- F3 (coagulation factor III, tissue factor)
- ISG15 (ISG15 ubiquitin like modifier)
- ADCY7 (adenylate cyclase 7)
- RPS4Y1 (ribosomal protein S4 Y-linked 1)
- ALDH1A3 (aldehyde dehydrogenase 1 family member A3)
- ACAT1 (acetyl-CoA acetyltransferase 1)
- METRN (meteorin, glial cell differentiation regulator)
- HLA-DPB1 (major histocompatibility complex, class II, DP beta 1)
- PEBP1 (phosphatidylethanolamine binding protein 1)
- MT1F (metallothionein 1F)
- EIF5A (eukaryotic translation initiation factor 5A)
- GSTA4 (glutathione S-transferase alpha 4)
- PRKACB (protein kinase cAMP-activated catalytic subunit beta)
- AGR2 (anterior gradient 2, protein disulphide isomerase family member)
- QDPR (quinoid dihydropteridine reductase)
- EGFR (epidermal growth factor receptor)
- C1QTNF3 (C1q and TNF related 3)
- CLEC2B (C-type lectin domain family 2 member B)
- PDK4 (pyruvate dehydrogenase kinase 4)
- IFITM3 (interferon induced transmembrane protein 3)
- REEP5 (receptor accessory protein 5)
- TMEM47 (transmembrane protein 47)
- AMFR (autocrine motility factor receptor)
- AKR1B1 (aldo-keto reductase family 1 member B)
- RAB2A (RAB2A, member RAS oncogene family)
- PAX6 (paired box 6)
- IGFBP7 (insulin like growth factor binding protein 7)
- COG5 (component of oligomeric golgi complex 5)
- SPP1 (secreted phosphoprotein 1)
- ANXA1 (annexin A1)
- INHBA (inhibin subunit beta A)
- CYBRD1 (cytochrome b reductase 1)
- DDX17 (DEAD-box helicase 17)
- POLR2E (RNA polymerase II, I and III subunit E)

Down-regulated or lower (80):
GATA3 ATMIN RND3 TBP KLK6 NOP56 SOX4 PDGFC ARHGEF3 DDX3X XBP1 AKR1C3 KIF14 PLIN2 NOL11 PTX3 ESR1 BAMBI CA12 JMJD6 RNPS1 SLC24A3 OPN3 AKR1C1 SNRPB
KLF10 ISG20 MELK TM9SF3 BAG3 ADM ABCF3 TMEM97 CKS2 PPP2R5E UBE2C TXLNA KPNA2 KRT15 IER5 RPP38 GRWD1 HSPA8 EIF1AX SLC27A3 TSPYL5 PTGDS DNAJB1 MAFF TUBB2A
TES TIMM9 TFAP2C AKR1C2 NPTX2 EIF5 ATP1B1 XIST CRK NR2F2 RAE1 IGF1R TNS3 PARP2 INAVA H2AX SF3B5 SFN MARCKS CCNA2 MED6 MREG ZNF706 NUP62 GLUL
HSPA1A POLE2 PCNA POU2AF1 SUV39H1
